# CPC014 PC3 6H-l-6307-10.0

Organism: Homo sapiens
Source: Enrichr library LINCS L1000 Chem Pert
Set type: genes differentially expressed after treatment with a drug or compound
Resource: https://clue.io/

Up-regulated or higher (82):
ALDH3A2 APOOL ARG1 ATP2B1 ATP2B3 ATP6V1E1 B4GALT7 BABAM2 BHMT2 BRD3OS C11orf71 CCT2 CDC14A CDC25C DNAJC6 DTNA EDA EPS15 FZR1 GABPB1 GALR2 GRIA3 HAVCR1 HNRNPA3 HSPB6
HTR5A IDH3A IFT81 IL22RA1 ITCH ITGB4 JUN KCND3 KCNMA1 KLHL22 KLHL23 KRT31 LAMA5 LHCGR LMX1B NALF2 NHLRC2 NOS2 NPEPL1 NR0B1 NR0B2 NR2E3 NR4A3 NRG1 NRP1
NUDT18 OGT P2RY14 P2RY2 PDGFRA PIGF PRCP PRDM4 PRPF18 PRPH PSMB4 PTGDR PTMA PTN PTPRC PTPRJ PYY RBCK1 REEP4 RPA1 RREB1 RTN3 SLC30A4 TBC1D31 TM4SF1
TOR1AIP1 TOX4 TSR3 WHRN XPO7 ZKSCAN4 ZNF329

Down-regulated or lower (106):
OR2B2, HEMK1, HNRNPH2, STAT5B, CSRP1, BORCS6, PPIL2, CDR1, EDNRB, F11R, GYS1, ACRV1, CDK6, NPC1, CHIC2, CARMIL1, MAMLD1, PSME2, HEG1, CAMSAP1, NUP62, CROCC, PRR7, ILK, FPR2,
BAIAP2, AAK1, ALDH3A1, COPZ2, ATP6V0A4, COL18A1, B3GALT1, CCL19, DHRS2, CNOT4, CLDN7, NUSAP1, CCR9, OXCT1, DAXX, PTPRK, DSCC1, PCM1, CTRB2, ZNF24, NMT1, SLC19A4P, CPSF6, EPB41L1, LYRM1,
NRAS, ATF1, TMEM248, PRDX6, AQP1, CGGBP1, EGFL6, EEF1A2, HIRA, ARHGEF40, CHRNG, MYO10, ZNF586, GAS2, DNAAF2, ZNF451, ASB1, DNAJC1, GLP2R, MTERF3, ERAP1, MELK, DSG2, CALU, EPAS1,
IQGAP1, ARID5B, CADM4, ANKRD12, FLOT1, APEH, ASGR2, CCL5, OARD1, APOE, CDH18, SEC61A2, C5, PSMA7, CRYGC, CENPM, HSPH1, CLCN3, ASIC2, PTK2B, ANO10, CD81, FGF18, COMMD4, OSGIN1,
KIF2C, HROB, GABRG2, APOB, INTS3, ESRRA
